Organism: Homo sapiens
Source: Enrichr library LINCS L1000 Chem Pert
Set type: genes differentially expressed after treatment with a drug or compound
Resource: https://clue.io/

Up-regulated or higher (102):
- ADARB1 (adenosine deaminase RNA specific B1)
- ID4 (inhibitor of DNA binding 4)
- LILRA5 (leukocyte immunoglobulin like receptor A5)
- IFNGR1 (interferon gamma receptor 1)
- P2RY2 (purinergic receptor P2Y2)
- MIA2 (MIA SH3 domain ER export factor 2)
- IL22RA1 (interleukin 22 receptor subunit alpha 1)
- KCNMA1 (potassium calcium-activated channel subfamily M alpha 1)
- PPFIBP1 (PPFIB scaffold protein 1)
- AKAP13 (A-kinase anchoring protein 13)
- IFRD1 (interferon related developmental regulator 1)
- KDM5B (lysine demethylase 5B)
- PIP4K2B (phosphatidylinositol-5-phosphate 4-kinase type 2 beta)
- CALHM2 (calcium homeostasis modulator family member 2)
- BCL7C (BAF chromatin remodeling complex subunit BCL7C)
- FOXM1 (forkhead box M1)
- NOS2 (nitric oxide synthase 2)
- RBCK1 (RANBP2-type and C3HC4-type zinc finger containing 1)
- KRIT1 (KRIT1 ankyrin repeat containing)
- CCND2 (cyclin D2)
- IFT122 (intraflagellar transport 122)
- TXNRD1 (thioredoxin reductase 1)
- USP15 (ubiquitin specific peptidase 15)
- HMOX1 (heme oxygenase 1)
- UBR7 (ubiquitin protein ligase E3 component n-recognin 7)
- XK (X-linked Kx blood group antigen, Kell and VPS13A binding protein)
- PHKA1 (phosphorylase kinase regulatory subunit alpha 1)
- ALOX5AP (arachidonate 5-lipoxygenase activating protein)
- CPA2 (carboxypeptidase A2)
- HUS1 (HUS1 checkpoint clamp component)
- FKBP14 (FKBP prolyl isomerase 14)
- PATJ (PATJ crumbs cell polarity complex component)
- MAPK1IP1L (mitogen-activated protein kinase 1 interacting protein 1 like)
- ITCH (itchy E3 ubiquitin protein ligase)
- CDH3 (cadherin 3)
- MPZL1 (myelin protein zero like 1)
- NUDT9 (nudix hydrolase 9)
- NSUN5P1 (NSUN5 pseudogene 1)
- FSD1 (fibronectin type III and SPRY domain containing 1)
- NRG1 (neuregulin 1)
- DAPK1 (death associated protein kinase 1)
- PPIA (peptidylprolyl isomerase A)
- ULK2 (unc-51 like autophagy activating kinase 2)
- PDE4DIP (phosphodiesterase 4D interacting protein)
- KLHL20 (kelch like family member 20)
- GMPPA (GDP-mannose pyrophosphorylase A)
- ENSA (endosulfine alpha)
- ACAA2 (acetyl-CoA acyltransferase 2)
- TBC1D1 (TBC1 domain family member 1)
- COPZ2 (coat protein complex I subunit zeta 2)
- NSUN5 (NOP2/Sun RNA methyltransferase 5)
- FBXO9 (F-box protein 9)
- LMO4 (LIM domain only 4)
- COX7A2 (cytochrome c oxidase subunit 7A2)
- ALG8 (ALG8 alpha-1,3-glucosyltransferase)
- CDKN1B (cyclin dependent kinase inhibitor 1B)
- NR4A3 (nuclear receptor subfamily 4 group A member 3)
- WASHC3 (WASH complex subunit 3)
- BRD3OS (BRD3 opposite strand)
- IFNA14 (interferon alpha 14)
- PPIE (peptidylprolyl isomerase E)
- YRDC (yrdC N6-threonylcarbamoyltransferase domain containing)
- HTR5A (5-hydroxytryptamine receptor 5A)
- TIMM22 (translocase of inner mitochondrial membrane 22)
- ZBTB24 (zinc finger and BTB domain containing 24)
- SPDL1 (spindle apparatus coiled-coil protein 1)
- KCND3 (potassium voltage-gated channel subfamily D member 3)
- NPAS2 (neuronal PAS domain protein 2)
- COL4A3 (collagen type IV alpha 3 chain)
- EXOSC4 (exosome component 4)
- STUM (stum, mechanosensory transduction mediator homolog)
- TAPBPL (TAP binding protein like)
- PTPRC (protein tyrosine phosphatase receptor type C)
- FERMT2 (FERM domain containing kindlin 2)
- CLU (clusterin)
- TCF20 (transcription factor 20)
- HUNK (hormonally up-regulated Neu-associated kinase)
- CHAC1 (ChaC glutathione specific gamma-glutamylcyclotransferase 1)
- PPFIBP2 (PPFIB scaffold protein 2)
- YME1L1 (YME1 like 1 ATPase)
- IER3IP1 (immediate early response 3 interacting protein 1)
- NRXN2 (neurexin 2)
- TAF6 (TATA-box binding protein associated factor 6)
- SYNRG (synergin gamma)
- ABR (ABR activator of RhoGEF and GTPase)
- KDM4A (lysine demethylase 4A)
- KCNK5 (potassium two pore domain channel subfamily K member 5)
- IGHM (immunoglobulin heavy constant mu)
- CPD (carboxypeptidase D)
- DOCK6 (dedicator of cytokinesis 6)
- AAGAB (alpha and gamma adaptin binding protein)
- UBE3C (ubiquitin protein ligase E3C)
- DEFB1 (defensin beta 1)
- MARS1 (methionyl-tRNA synthetase 1)
- GRK6 (G protein-coupled receptor kinase 6)
- NAV2 (neuron navigator 2)
- PRX (periaxin)
- LSM14A (LSM14A mRNA processing body assembly factor)
- CUL9 (cullin 9)
- GRIK1 (glutamate ionotropic receptor kainate type subunit 1)
- ZNF493 (zinc finger protein 493)
- DSN1 (DSN1 component of MIS12 kinetochore complex)

Down-regulated or lower (55):
AFM STAMBP GAR1 ZYX ARHGAP25 ALDOA ATXN7L1 FAM215A COL1A1 TNFRSF4 C6orf47 GALR3 GH1 B4GALT1 AMZ2 ABCD1 PNKP ICMT PSMA7 SEC61A2 ETV1 PLEKHH3 PLXND1 ACYP2 HADHB
ASGR2 SNTB2 CLEC1B BAX CPNE3 SLC35F6 HADHA CERS4 ZSCAN16 ADGRB3 ZNF862 BTC GATA3 ESRP2 MMP2 ACTB PUM2 CYP2A7 ERAP1 PACSIN3 ABCC1 CYLD ZZEF1 ALDH9A1 WIPI1
AOX1 CMPK1 ZSCAN12 ESS2 NTRK2

Gene list: CPC006 SKM1 6H-6-diazo-5-oxo-l-norleucine-40.0
